Organism: Homo sapiens
Source: CM4AI KOLF21J CRISPRi Gene Perturbation Atlas, Harmonizome

Up-regulated genes (236):
ABCD2, ACTR1A, AGPAT2, ANK1, ANKRD55, APOBEC3C, APOL1, APRT, AQP6, ARL5C, ASB15, ASPDH, BCLAF1, BIRC5, BLNK, BNIP3, BTC, BTN1A1, C1QTNF9B, CACNA1S, CALCA, CALHM3, CARNS1, CCDC51, CCDC66,
CCNB3, CD14, CD274, CDC27, CDHR5, CDKN2A, CFAP206, CFAP97D1, CFAP97D2, CFHR2, CFHR5, CHRM1, CIDEA, COPS9, COX20, COX8A, COXFA4, CPB1, CPB2, CRABP2, CREBBP, CSF2, CSTL1, CWC27, CXCL11,
CYLC1, CYP24A1, CYP2D6, DBX2, DCT, DENND5A, DEPTOR, DHRS9, DIAPH2, DLL4, DMP1, DUOX2, DYNC2I1, EEF1A1, ELAC2, ERBB2, ETV3L, EXOC3L4, FAM25G, FAM50A, FAM53A, FCER1A, FETUB, FOLR1, FOXA1,
FSTL5, FUT5, GALNTL5, GARIN6, GDF10, GLT1D1, GPR85, GPRC5A, GRIK3, GUCA1C, HBD, HBZ, HLA-DQA1, HSD17B2, HSF4, IKBKE, IRX5, KCNK3, KCNN4, KLHL29, LCT, LDAF1, LOC124909439, LRRC31, LTF,
LY6K, LY86, MAP1LC3C, METTL2A, MGST1, MIDN, MLN, MMACHC, MORC1, MORF4L1, MSLN, MYEOV, MYF6, MYL4, MYPN, MYRF, NAXD, NBEA, NCBP2, NCF1, NDUFS5, NFATC4, NHLRC4, NKX2-5, NKX6-2,
NLE1, NMS, NOL6, NPAP1, NPFF, NPIPB8, NR0B1, NT5C, NUTM2A, NVL, NYNRIN, OMA1, OR13G1, ORAI3, OSCP1, OTUD6A, P3R3URF, PADI6, PAPPA2, PDC, PDCD1, PGPEP1L, PHKB, PNMA8B, POLR2I,
PPBP, PPP2CA, PRDM16, PTGER1, PTPRH, QPRT, RBP3, RGPD3, RGS9BP, RIN1, RNASE7, RPH3A, RPL10, RPL18, RPL26, RPL28, RPL31, RPL37A, RPL41, RPL8, RPS11, RPS14, RPS27, RPS28, RPS6,
RSPH10B2, SBK3, SBSN, SEMA6A, SEPTIN14, SERPINB8, SERTM2, SIGLEC1, SKOR1, SLC17A3, SLC25A2, SLC27A1, SLC5A11, SLC7A4, SMIM17, SMIM31, SMO, SNAPC1, SNRPA1, SOWAHB, SPDYE6, SRD5A2, STMN1, STMN4, STOML2,
STXBP5L, SUN1, SYNGR1, TAL2, TBL3, TDO2, TECRL, TEKT5, TEX30, TFB1M, TGM4, TMEM275, TMEM37, TMPRSS6, TMSB4X, TPSB2, TPSD1, TRPV5, TSR2, TTC36, TTF2, UBE2C, UGP2, UGT2B15, USP25,
UTS2, UTS2B, UTS2R, VSIG2, WFDC8, WNT10B, WNT2, ZCCHC9, ZNF189, ZNF678, ZNF783

Silenced gene: XPO7
